CPC010 VCAP 6H-mw-ras12-10.0
Homo sapiens, Enrichr library LINCS L1000 Chem Pert

Set type: genes differentially expressed after treatment with a drug or compound
Resource: https://clue.io/

Up-regulated or higher (83):
- CRTC3 (CREB regulated transcription coactivator 3)
- ZNF783 (zinc finger protein 783)
- CLEC16A (C-type lectin domain containing 16A)
- HNF4G (hepatocyte nuclear factor 4 gamma)
- CTF1 (cardiotrophin 1)
- CD44 (CD44 molecule (IN blood group))
- IGHM (immunoglobulin heavy constant mu)
- STIMATE (STIM activating enhancer)
- AKAP8L (A-kinase anchoring protein 8 like)
- C11orf71 (chromosome 11 open reading frame 71)
- RITA1 (RBPJ interacting and tubulin associated 1)
- ZNHIT3 (zinc finger HIT-type containing 3)
- ZNHIT2 (zinc finger HIT-type containing 2)
- SYNGR3 (synaptogyrin 3)
- ZNF586 (zinc finger protein 586)
- DSG2 (desmoglein 2)
- BSPRY (B-box and SPRY domain containing)
- DTNA (dystrobrevin alpha)
- NREP (neuronal regeneration related protein)
- ATG4B (autophagy related 4B cysteine peptidase)
- CNGB3 (cyclic nucleotide gated channel subunit beta 3)
- RGS9 (regulator of G protein signaling 9)
- PTMA (prothymosin alpha)
- ZNHIT6 (zinc finger HIT-type containing 6)
- PTPN22 (protein tyrosine phosphatase non-receptor type 22)
- ARHGAP12 (Rho GTPase activating protein 12)
- AKR1C1 (aldo-keto reductase family 1 member C1)
- FOXC2 (forkhead box C2)
- CDHR1 (cadherin related family member 1)
- CHRDL1 (chordin like 1)
- DICER1 (dicer 1, ribonuclease III)
- AK2 (adenylate kinase 2)
- SULT1E1 (sulfotransferase family 1E member 1)
- HSPA1L (heat shock protein family A (Hsp70) member 1 like)
- APOE (apolipoprotein E)
- PHGDH (phosphoglycerate dehydrogenase)
- ADH5 (alcohol dehydrogenase 5 (class III), chi polypeptide)
- LAMB4 (laminin subunit beta 4)
- GLP2R (glucagon like peptide 2 receptor)
- RBM15B (RNA binding motif protein 15B)
- LAP3 (leucine aminopeptidase 3)
- HAVCR1 (hepatitis A virus cellular receptor 1)
- B9D2 (B9 domain containing 2)
- RNF34 (ring finger protein 34)
- HSPH1 (heat shock protein family H (Hsp110) member 1)
- NOTCH1 (notch receptor 1)
- BAG4 (BAG cochaperone 4)
- ERLIN1 (ER lipid raft associated 1)
- INVS (inversin)
- CORO1A (coronin 1A)
- CEP72 (centrosomal protein 72)
- PTK2B (protein tyrosine kinase 2 beta)
- DPT (dermatopontin)
- SORBS3 (sorbin and SH3 domain containing 3)
- PRCP (prolylcarboxypeptidase)
- PTPN21 (protein tyrosine phosphatase non-receptor type 21)
- CBFA2T2 (CBFA2/RUNX1 partner transcriptional co-repressor 2)
- DMAC2 (distal membrane arm assembly component 2)
- GPD2 (glycerol-3-phosphate dehydrogenase 2)
- NPHP4 (nephrocystin 4)
- HIGD1B (HIG1 hypoxia inducible domain family member 1B)
- OLFML2B (olfactomedin like 2B)
- ITPR1 (inositol 1,4,5-trisphosphate receptor type 1)
- TRIM13 (tripartite motif containing 13)
- DVL1 (dishevelled segment polarity protein 1)
- EML3 (EMAP like 3)
- MELK (maternal embryonic leucine zipper kinase)
- ANKRA2 (ankyrin repeat family A member 2)
- AASS (aminoadipate-semialdehyde synthase)
- DBH (dopamine beta-hydroxylase)
- CRY2 (cryptochrome circadian regulator 2)
- DTL (denticleless E3 ubiquitin protein ligase adapter)
- HSP90B1 (heat shock protein 90 beta family member 1)
- UBE3B (ubiquitin protein ligase E3B)
- APPBP2 (amyloid beta precursor protein binding protein 2)
- CCL25 (C-C motif chemokine ligand 25)
- NAXD (NAD(P)HX dehydratase)
- FBXO9 (F-box protein 9)
- CENPC (centromere protein C)
- HOMER2 (homer scaffold protein 2)
- BATF (basic leucine zipper ATF-like transcription factor)
- COL4A3 (collagen type IV alpha 3 chain)
- HADHA (hydroxyacyl-CoA dehydrogenase trifunctional multienzyme complex subunit alpha)

Down-regulated or lower (45):
ABCF1, ABHD2, ACSBG1, ADO, AKT3, ANAPC5, ARMC6, ASAP3, ASPN, BAD, BCAT1, BCL2L13, BLNK, BLOC1S1, BRD4, BUB1, CCDC144A, CDC14B, CDC42, CLN3, CMA1, CNOT4, COPB2, CPNE6, DENND3,
EPRS1, FAM184A, GRK3, HESX1, HEXB, KDSR, LYRM1, NALF2, NPEPL1, OXCT1, PGM5, PGRMC1, PKIG, PLS1, SEC61A2, SMNDC1, SNTB2, STAC, STAT5B, ZNF451
